ADCY1
Homo sapiens, CM4AI KOLF21J CRISPRi Gene Perturbation Atlas, Harmonizome

Up-regulated genes (227):
THEM5, ADRB2, CER1, TAS2R60, GAPDHS, CLIC2, LOC122539214, SGO2, KCND1, CARNS1, SIX6, DAND5, MROH2A, IP6K3, LST1, PTGFR, MSC, MIPOL1, BLNK, LMAN1L, VEGFD, DLK1, C11orf96, KSR1, LY6L,
PNMA5, CYP2C18, TBPL2, TREX2, PRSS51, TTC9B, APOL6, CATSPERH, DNAAF1, CD48, UGT1A8, CRX, SSBP4, ADGRG7, SCN2B, MITF, SVOP, QNG1, FAT4, PTBP2, IL24, DRD2, ZNF717, CAND2, TMIGD3,
DGCR6, AIPL1, SGCA, IKBKG, PIWIL3, HNF1B, GPR68, C5, NR1H4, NMUR1, NOX3, MROH5, PLA2G5, C9orf57, SOST, YBEY, WFDC6, NUDT18, KLHL35, CCDC70, C1orf141, HOXB3, TMEM190, CABP4, GPR75,
PTPRB, LOC124901449, GJA5, STAB1, TBXT, CDKN2A, TBC1D3L, NTRK3, MYRF, UTS2B, TYRP1, RAB36, TM4SF1, LIPJ, FPR2, TAS2R46, SLC30A6, TMEM272, GSTT4, PTGER1, PNOC, NHLH2, SRD5A2, HHATL, MUSK,
FIMP1, SLC25A41, ZNF396, PTPN7, SUGCT, ARSI, FAM221B, CTNNA1, MYF5, ISLR2, PRR20G, CEP55, CNTN2, CSF1R, PLA2G2C, IRF5, MAP1LC3B, SH3TC2, MOBP, QRFP, HLA-DOB, GOLGA8R, NCDN, RAG2, TMEM161B,
GIPC3, SPINK14, ORM2, WDR1, PDYN, NFAM1, XPO4, CASR, TMEM119, SPRN, MAB21L1, TRMT10A, CARD18, FSHR, TMEM82, PRICKLE4, MOG, CSNK2A2IP, LGALS7B, KRT17, FBXO39, TPPP3, SRRM2, MIS18BP1, CFP,
CFAP276, R3HDML, PTGER3, NPIPB7, THRSP, SMPX, F2, CITED1, OR1L6, CXorf65, GCK, ZNF534, CLDN5, DAPL1, EBF2, SPEGNB, GOLGA8M, MUSTN1, NUDT7, LRRC46, SFPQ, DMRTC1, DUSP8, EFCAB12, SCN1A,
PTH2, GBX1, GYS2, CAMK2B, WFDC5, STAB2, TMEM212, NHERF4, CIMIP2C, SCN10A, GNA15, XIRP2, HINFP, MGAT4D, PCDHA8, CFB, ADGRB1, C11orf42, NUP50, FAM107A, CRYGN, PAX3, KMT5A, SLC22A13, DAZAP2,
EEF2K, LRRC10B, AQP10, NR4A2, SLC12A3, WNT16, GGN, RASA4B, CYP17A1, PAX8, UPK3A, PBOV1, GPR150, PAX7, RPL27A, SLC26A4, TSPAN8, PTGDR, ACRBP, C8orf74, GBP4, KRT3, ORC5, ZIC4, POTEI,
OSTN, TAF9B
